KEL
Homo sapiens, Harmonizome dataset LINCS L1000 CMAP CRISPR Knockout Consensus Signatures

Kell blood group, metallo-endopeptidase. This gene encodes a type II transmembrane glycoprotein that is the highly polymorphic Kell blood group antigen. The Kell glycoprotein links via a single disulfide bond to the XK membrane protein that carries the Kx antigen. The encoded protein contains sequence and structural similarity to members of the neprilysin (M13) family of zinc endopeptidases. [provided by RefSeq, Jul 2008] (NCBI Entrez Gene Database, 3792)

Link: https://ncbi.nlm.nih.gov/gene/3792
Set type: gene perturbation
Association: gene-gene associations by differential expression of gene A following perturbation of gene B
Measurement: gene expression by L1000 assay

Increased expression (250):
HSD17B2, EEF1A2, SPINK5, CXCL14, MOXD1, PI3, S100A9, RPS4Y1, ANPEP, GNG11, MYBPC1, S100A7, HPGD, SRPX, GNAI1, FABP4, GPC3, FHL1, LGALS4, MGLL, MARCKS, MARCKSL1, PERP, FSTL1, PMP22,
APOB, TFPI, HEY1, TFF3, SLCO4A1, TYRP1, EMP1, DYNLL1, OPHN1, IGFBP1, LY6D, SCD5, PSMD4, AKAP8, APOA2, AKR1B10, DEFA5, ECM1, GNG12, KRT15, SPRR2B, PLS3, NID1, TCTN2, ZEB1,
GAPDH, SPRY1, LMO2, LGALS13, DCHS1, APOA1, HS2ST1, FOXF2, UGT2B28, RTN2, SPRR1B, BEX3, CALML3, LYVE1, CAV1, CA12, MTCL1, SLC39A14, FABP5, MYL2, TMEM158, LAMA4, C1S, EIF1AY, NRN1,
PRKD3, PCOLCE, SPRR1A, S100A8, DBN1, REV3L, CXCL12, ASPH, MSX1, MT1M, DES, RELN, FABP1, FGFR3, SERPINB2, TPM3, IGF2BP3, CXADR, LAMC1, MEP1A, SLURP1, LOX, BEX1, SLC35G2, BRCA1,
UGT2B15, ATP1A1, DDX21, EPS8, ANGPT2, MUC2, LOXL1, GREM2, MYH2, AFP, CLEC2B, CLCA1, KRT6B, ITPR3, SDC2, CDCA4, HMGA1, TGFBR2, HLA-B, UGT2B17, COQ8A, CD99, COL6A2, F2RL1, SPON2,
ACSL5, CHST7, CHAC1, TTN, ABCB1, MET, MMP11, LCP1, DDX3Y, MT3, CLCA4, ACAT2, AURKB, MAPK6, HEBP2, FCGBP, SLC7A1, SVEP1, ALDH1A2, TGM3, F2R, KLHL41, SPINK1, ADH1B, MYL1,
PTCH1, OXTR, FGG, AHSG, MEFV, WTAP, MTUS1, TIMP3, HDAC1, IL1R2, TYMS, KDM5D, CYP2C18, GABRP, MEN1, HBB, MYOT, AKR1C1, SLN, HIP1R, SPINK4, CSRP3, DYNLT1, GBE1, FBLN1,
GGA1, DUSP1, ZNF552, VTN, FADS3, STAP2, ARNT2, CLTB, TCP1, C14orf132, PSMC3, ALB, CNR1, CEACAM7, VWF, MMRN1, SERPIND1, CENPM, LEF1, PRELID3B, PSAT1, TSPAN9, TP63, RRP12, TNNI1,
NAMPT, TTLL12, GTPBP3, ITGA6, USP13, TMEM45A, PSG5, KRT5, PPP1R3C, DMD, ALDOA, APOC3, ITIH2, TFDP1, SHOX2, ENO1, EMID1, CYP2C9, SPRR3, SAMM50, DCT, SPC25, PKP1, CKM, PAX6,
NT5DC2, PMEL, EHHADH, DSC2, CCL19, CRCT1, SERPING1, NDUFB4, CALB2, PDGFRA, TXLNA, HDHD5, HABP2, HLA-F, VAMP5, SAA4, OXA1L, ATP1B3, AKR1C3, HLA-C, GABRE, CRP, TTR, TSPAN4, ZNF528

Decreased expression (250):
WDR7, COG7, MICAL2, NPIPB3, PAK1, SFRP4, RNF167, AMIGO2, XIC, PRPF4, ENC1, TNFSF10, BTG2, ALDH7A1, FBP1, SULF1, SCNN1A, GPRC5A, CD9, PEG10, FIS1, INHBA, ABAT, ZNF652, CYP1B1,
RRAGA, BMP4, FRMD4B, TADA2A, SORL1, ACP5, SPINT2, LCN2, BHLHE41, GLIPR1, ALCAM, ALAD, LITAF, DEPTOR, ARMCX2, TSPAN31, SYT1, PTK2, SC5D, SLC44A4, TARP, BAZ2B, KRT7, NARS1, CDH1,
TACSTD2, CRIP1, SH3YL1, CYBB, SSBP2, RAB11FIP1, VAMP8, AFF1, H2AC6, STK26, GALNT3, OPTN, SOBP, NFE2, IRS2, CXCL13, DNAJC12, CREB3L2, NFATC3, RCBTB2, GAB2, H2BC5, PNMA8A, DNTT, RHOB,
RAP1GAP2, HSD17B12, CLEC4A, NUDT4, CPM, BPGM, LTA4H, TSC22D1, IFI6, EDNRA, ID4, EGR1, ARMCX1, CLDN3, SERINC5, PLAAT4, PLAAT3, COBL, ERMP1, ALDH5A1, PBX3, RAB5B, CTSS, CTBP2, ADD3,
ARFGEF1, GALNT6, SHTN1, FLRT3, CLEC11A, TXNL1, FOSB, DIXDC1, BIK, AAMDC, SERPINI1, PICALM, UGCG, ELMO1, CMAHP, NR4A2, JAK2, NME5, DNAJB2, ENPP1, CFB, RNF125, SIGLEC15, TENT5C, SIX1,
IGLL1, CLMN, GPR183, PON2, TGM2, ZBED2, NFAT5, LAMC2, LIPT1, UBFD1, GNPTAB, TMEM135, QKI, EPCAM, SIDT2, AMPD3, MPHOSPH8, DNAJB1, KIF5C, ZKSCAN1, DNAJB9, CD86, ALOX5AP, CD4, AQP1,
METRN, FGL2, MSMB, CSAD, MNDA, SLC34A2, COG5, CCR2, BANK1, IL2RG, MYCL, SERPINH1, CADM1, CUEDC1, NEFH, LMCD1, ARHGEF3, MYCN, HLA-DQA1, ANO1, NR3C1, KIF3A, NCF2, SSR3, AUTS2,
TNFAIP3, NLRP2, RSF1, BBC3, FCGR2B, KLHL24, BBLN, PTPRD, LAMP3, SLC48A1, SGPL1, GCA, ZNF430, BSPRY, SULT1C2, LBH, ZNF331, EGOT, WASHC4, VPS4B, ITGAV, NPTXR, OSBPL1A, FECH, SFTPB,
NDNF, BPHL, RABGAP1L, YWHAH, TMT1A, HS3ST2, DMXL1, CRYBG3, C1orf54, NPR3, SAMHD1, TMEM47, AVPI1, THBS2, MAGED1, OLR1, MPO, PALLD, ANOS1, CCL18, DTX4, RIGI, MAP7, SLC29A3, CDC37L1,
SLC38A6, FOXC1, RNF144A, CASP10, MYOF, PPP1R9A, AZU1, DENND4C, PMEPA1, IDH1, PAAF1, TAPBP, CST7, DSTYK, CDIPT, OTULINL, MRS2, NFIB, PIM2, ACAN, HERC1, RTN1, NCDN, BDH2, TCAF1
